Organism: Homo sapiens
Source: Enrichr library LINCS L1000 Chem Pert
Set type: genes differentially expressed after treatment with a drug or compound
Resource: https://clue.io/

Up-regulated or higher (6):
- SCD5 (stearoyl-CoA desaturase 5)
- PDE8B (phosphodiesterase 8B)
- DSP (desmoplakin)
- LYN (LYN proto-oncogene, Src family tyrosine kinase)
- GPX3 (glutathione peroxidase 3)
- PLPP3 (phospholipid phosphatase 3)

Down-regulated or lower (5):
- E2F2 (E2F transcription factor 2)
- CCL20 (C-C motif chemokine ligand 20)
- CLC (Charcot-Leyden crystal galectin)
- LGALS4 (galectin 4)
- SLC7A11 (solute carrier family 7 member 11)

Gene set: LJP007 A549 24H-XMD-885-3.33
